Set: CRCGN017_MCF10A.WT.HP_24H:H19
Species: Homo sapiens
Database: Harmonizome dataset Carcinogenome Chemical Perturbation Carcinogenicity Signatures
Description: 1,3-propane sultone 100.3 um perturbation at 24 h in MCF10A.WT.HP (Carcinogenome)
Set type: small molecule perturbation
Association: gene-small molecule perturbation associations by differential expression of gene following small molecule perturbation
Measurement: gene expression by L1000 assay

Increased expression (27):
- NANOS3 (nanos C2HC-type zinc finger 3)
- CNRIP1 (cannabinoid receptor interacting protein 1)
- PTGS2 (prostaglandin-endoperoxide synthase 2)
- VGLL4 (vestigial like family member 4)
- WDR7 (WD repeat domain 7)
- OLFML2B (olfactomedin like 2B)
- COMP (cartilage oligomeric matrix protein)
- IGHMBP2 (immunoglobulin mu DNA binding protein 2)
- CCL2 (C-C motif chemokine ligand 2)
- SLC25A14 (solute carrier family 25 member 14)
- KANSL1 (KAT8 regulatory NSL complex subunit 1)
- PLS1 (plastin 1)
- CCNE2 (cyclin E2)
- FAM110D (family with sequence similarity 110 member D)
- CTNNB1 (catenin beta 1)
- SEMA4D (semaphorin 4D)
- SOCS3 (suppressor of cytokine signaling 3)
- PDHB (pyruvate dehydrogenase E1 subunit beta)
- HIGD1A (HIG1 hypoxia inducible domain family member 1A)
- NDUFA8 (NADH:ubiquinone oxidoreductase subunit A8)
- GMPS (guanosine monophosphate synthase)
- RNF144A (ring finger protein 144A)
- SUCLA2 (succinate-CoA ligase ADP-forming subunit beta)
- STX17 (syntaxin 17)
- DENND1A (DENN domain containing 1A)
- HYAL2 (hyaluronidase 2)
- TPPP (tubulin polymerization promoting protein)

Decreased expression (23):
SLC7A5, CANT1, GOLT1B, YME1L1, CD81, PMM2, RXYLT1, DNAJA3, WASHC4, MT2A, HS2ST1, XPOT, ABI1, SPIB, RECQL, LEMD3, PPM1H, ATP10D, BCAS4, MSN, CMAS, SLC2A10, SGK1
